Organism: Homo sapiens
Source: Enrichr library LINCS L1000 Chem Pert
Set type: genes differentially expressed after treatment with a drug or compound
Resource: https://clue.io/

Up-regulated or higher (136):
ELAVL1, LSM14A, UNC93B1, NREP, CCDC22, ECD, CDHR1, CYP2W1, MVB12B, SNCA, G3BP2, ADH5, UBE2C, COL8A2, VWA7, CYP2J2, RETREG2, RITA1, C2CD5, CDV3, EPS15, ABCA4, ANKRD12, POP5, ADCY2,
SMC1A, HSPH1, CASKIN2, FBXO9, CIB2, CYP26B1, ASRGL1, BAZ2A, H3C8, CBLL1, CAT, CCR3, TLCD3A, IFNGR1, ANP32A, HEMK1, MBNL2, RTCB, GTPBP1, C11ORF48, CALY, UTP25, CRISP3, HSD17B11, FNBP1,
WASHC3, MELK, DNAH9, ERG, CNTN1, ARF6, PTK2B, CACYBP, RBM15B, TMEM258, DPM2, C2orf42, ADCYAP1, DTL, IGFBP2, HSP90B1, CEP97, PSMA2, VAPB, CELA2B, BSPRY, ZNF586, MAPRE3, DNAAF2, JUN,
RHO, IL6ST, CDH3, CBFA2T2, FTSJ3, ERLIN1, HIGD1B, GARRE1, BMP3, CD40, AMZ2, TBC1D1, C5, CCL25, CHIT1, CLN3, APEH, BFSP1, SPINK2, EHD2, CPA4, CTF1, ADAM10, IGFBP1, CD81,
DDX3X, C2CD2L, MAIP1, NFATC3, HNF4G, ARHGAP25, ARHGEF6, MNAT1, ADRB3, UBE3B, DICER1, EP300, FBL, DAZAP2, GRID2, SYNGR3, TRIM13, CEP104, IGHM, REG1CP, ALDOB, BEX4, GRM4, THAP11, ITGB3,
ATP6V0E1, RFC2, EDA, AP2S1, PHGDH, APOBEC3G, EPOR, SLC38A7, SQLE, CFH, AKR1C2

Down-regulated or lower (102):
HOMER2 SEC61A2 SPAG7 LMX1B IFT122 IL1R1 AUP1 ADSL RAB3GAP2 EPS8L1 TMEM230 YRDC ATP2B2 DFFB BLVRB CNOT4 IL21R ID4 NRXN2 CDC42 CAPG CLN8 CACNA1I LHCGR APMAP
BAHCC1 ADAM17 NUP133 LPGAT1 MTCL1 ATP5MJ FXYD7 CERS4 ZNF10 SH3BP5 CBX8 ATP2B3 H2BC8 ATXN10 MSX1 SERPINA6 ENDOU ANXA11 SYK CRYBB1 EFCAB14 TMEM109 HKDC1 ALDOA GOLPH3
PGRMC1 BCLAF1 IFT74 SHTN1 AKR1C3 ENPP1 ATXN2L BCL6 ST8SIA3 ARID5B CEP72 ADCY9 NPR2 PTPRF COPZ1 FAM131A ALDH9A1 TRMT5 NALF2 HEBP1 CLEC1B BAIAP3 XBP1 DPY19L2P2 RLBP1
AP1M2 DNPH1 ARHGEF4 AOX1 HCN2 HLA-DRA TEAD3 PSMD9 CARMIL1 ITFG1 KIF22 FTSJ1 CDKN2D CEP135 CTTN ATP6V0E1 CAMK1G DRAM1 ACAA2 SNTB2 CACNG5 DKK3 CDC14B WNT7A KIAA0509
PLEKHH3 LINC01565

Set: CPC004 HA1E 6H-brazilin-10.0
